Set: Hdac5 Interactome In Striatum Of Q20 And Q140 HD Mice PMID31040226
Species: Mus musculus
Database: Enrichr library HDSigDB Mouse 2021
Study: PMID:31040226
Set type: gene signatures collected for Huntington's disease research
Resource: https://www.hdinhd.org/

Genes (77):
- A2m (alpha-2-macroglobulin)
- Acot13 (acyl-CoA thioesterase 13)
- Alb (albumin)
- Amfr (autocrine motility factor receptor)
- Anxa1 (annexin A1)
- Arhgap12 (Rho GTPase activating protein 12)
- Arhgef12 (Rho guanine nucleotide exchange factor 12)
- Arhgef7 (Rho guanine nucleotide exchange factor)
- Bhmt1b (betaine--homocysteine S-methyltransferase 1B)
- C3 (complement component 3)
- Cat (catalase)
- Ccdc177 (coiled-coil domain containing 177)
- Cfb (complement factor B)
- Chchd6 (coiled-coil-helix-coiled-coil-helix domain containing 6)
- Col1a1 (collagen, type I, alpha 1)
- Ctsd (cathepsin D)
- Dsp (desmoplakin)
- Eci3 (enoyl-Coenzyme A delta isomerase 3)
- Eef2 (eukaryotic translation elongation factor 2)
- Eno1b (enolase 1B, retrotransposed)
- Eno3 (enolase 3, beta muscle)
- F2 (coagulation factor II)
- F5 (coagulation factor V)
- Fbxw11 (F-box and WD-40 domain protein 11)
- Fmnl1 (formin-like 1)
- Fn1 (fibronectin 1)
- Fry (FRY microtubule binding protein)
- Gdi2 (GDP dissociation inhibitor 2)
- Git1 (GIT ArfGAP 1)
- Hdac5 (histone deacetylase 5)
- Homer3 (homer scaffolding protein 3)
- Hsd17b4 (hydroxysteroid (17-beta) dehydrogenase 4)
- Hsdl2 (hydroxysteroid dehydrogenase like 2)
- Hsp90b1 (heat shock protein 90, beta (Grp94), member 1)
- Hspa4 (heat shock protein family A (Hsp70) member 4)
- Idh2 (isocitrate dehydrogenase 2 (NADP+), mitochondrial)
- Immt (inner membrane protein, mitochondrial)
- Itih3 (inter-alpha trypsin inhibitor, heavy chain 3)
- Ldha (lactate dehydrogenase A)
- Mdh1 (malate dehydrogenase 1, NAD (soluble))
- Mdh2 (malate dehydrogenase 2, NAD (mitochondrial))
- Mtus2 (microtubule associated tumor suppressor candidate 2)
- Mzt1 (mitotic spindle organizing protein 1)
- Nccrp1 (non-specific cytotoxic cell receptor protein 1 homolog (zebrafish))
- Nedd1 (neural precursor cell expressed, developmentally down-regulated gene 1)
- Nfat5 (nuclear factor of activated T cells 5)
- Nid1 (nidogen 1)
- Nme7 (NME/NM23 family member 7)
- Pcm1 (pericentriolar material 1)
- Pcmt1 (protein-L-isoaspartate (D-aspartate) O-methyltransferase 1)
- Pfn1 (profilin 1)
- Pgk1 (phosphoglycerate kinase 1)
- Pkm (pyruvate kinase, muscle)
- Pkp1 (plakophilin 1)
- Plg (plasminogen)
- Ppp2ca (protein phosphatase 2 (formerly 2A), catalytic subunit, alpha isoform)
- Ppp2r1a (protein phosphatase 2, regulatory subunit A, alpha)
- Ppp2r2a (protein phosphatase 2, regulatory subunit B, alpha)
- Ppp2r2d (protein phosphatase 2, regulatory subunit B, delta)
- Psmb1 (proteasome (prosome, macropain) subunit, beta type 1)
- Ran (RAN, member RAS oncogene family)
- Scp2 (sterol carrier protein 2, liver)
- Serpinf1 (serine (or cysteine) peptidase inhibitor, clade F, member 1)
- Sfn (stratifin)
- Skp1 (S-phase kinase-associated protein 1)
- Tagln2 (transgelin 2)
- Thbs1 (thrombospondin 1)
- Tubg1 (tubulin, gamma 1)
- Tubg2 (tubulin, gamma 2)
- Tubgcp2 (tubulin, gamma complex component 2)
- Tubgcp3 (tubulin, gamma complex component 3)
- Tubgcp4 (tubulin, gamma complex component 4)
- Tubgcp5 (tubulin, gamma complex component 5)
- Tubgcp6 (tubulin, gamma complex component 6)
- Ywhae (tyrosine 3-monooxygenase/tryptophan 5-monooxygenase activation protein, epsilon polypeptide)
- Ywhah (tyrosine 3-monooxygenase/tryptophan 5-monooxygenase activation protein, eta polypeptide)
- Ywhaq (tyrosine 3-monooxygenase/tryptophan 5-monooxygenase activation protein theta)
